Organism: Rattus norvegicus
Source: Enrichr library DrugMatrix
Set type: genes differentially expressed in rat or human cells and tissues after a compound
Resource: https://ntp.niehs.nih.gov/drugmatrix/

Up-regulated or higher (270):
Bgn, LOC120102456, Hk1, Tacr1, Col6a3, Camk2n1, Grn, Nptxr, Brd2, Nlgn2, Smpd1, Selenop, Cyp1b1, Mgat3, Hcfc1r1, Nqo1, Clcnka, Slc48a1, Bach1, Cxxc5, UGT1A6, Zc3h7b, Kgd4, Glul, Selenbp1,
Nr0b2, Rpl29, Hand1, Arhgef18, Ephx1, Hpn, Cpt1a, Prodh1, Prdx1, Rarres2, Ccl6, Nr2f2, Ctbp1, Hacl1, Txn1, Enpep, Slpi, Col18a1, Eps8l2, Cp, Amfr, Agxt2, Cul3, Spon1, Anp32a,
Src, Chd4, Maf, Ephx2, Rpsa, Akr7a3, Chst10, Mllt6, Rere, Hipk1, Tprg1l, Retsat, Pecr, Atp5mf, Ugp2, Tpt1, Epcam, Copa, Id3, Prss8, Slc6a8, Cdk19, Msrb1, Nudt4, Gstt3,
Pkp4, Kdelr1, Septin4, Igfbp3, Tmem205, G6pd, Cuta, Smurf2, Rhoa, Ubr4, Kmo, Vps51, Ermp1, Cnpy3, Furin, G6pc1, Acox1, Immt, Fst, Mif, Cisd3, Pnpla2, Id2, Lrp2, Ypel3,
Unc5a, LOC685548, Nipsnap1, Abcc4, Tns1, Fbln5, Gstm1, Gsta3, Fth1, Gldc, Asic3, Mrpl16, Crat, Mgst1, C18h18orf32, Map2k5, Gstp1, Zbtb7a, Rad23b, Pyroxd2, Rpl32, Slc25a52, Sert1, Niban2, Mgll, Shisa5,
Mbd3, Popdc2, Acy1, Fhl2, Slc4a4, Taldo1, Slc17a5, Rps11, Kansl3, Ndrg1, Rps15, Psmd3, RT1-Da, Smad5, Fam20c, Rps8, Perp, Psme1, Ppp1r1b, Larp4b, Adora3, Cldn7, Zfp469, Marchf6, Kiaa1191,
Cox7b, Stt3b, Mrps5, Abca2, Nisch, LOC100125365, Slc38a3, Baat, Uqcrh, Prelid1, Ccng1, Ctdsp1, Mag, Lamp1, Acaa1b, Glyatl2, Isg20l1, Gclm, Col4a5, C13h1orf116, RGD1564906, Pbld1, Ndufa3, Serping1, G0s2,
Cyp2e1, Gabarap, Hmga2, Gsr, Hectd1, Srsf5, Kmt5a, Defb1, Coa5, Dapk1, Lrp1, Tfrc, Araf, Clcn1, Slc22a18, Wbp2, Sptbn1, Fbxw11, Usp7, Cd74, Isca2, Sat2, Tgoln2, Rnf128, Acadvl,
Rps17, Isyna1, Slc6a18, Rap1gap, Agpat1, Rmnd5a, Pck1, Pabir1, Gclc, Irf2bpl, Slc22a12, Mpp1, Cbx6, Fxr2, Fat1, Srrm2, Ldhb, Cyp4a8, Med1, Arrdc1, Khk, Csde1, Ubl3, Etnk1, Cryab,
Pcsk7, Vipr1, Osgin1, Vegfa, Cbs, Rpl6, Rab5if, Sostdc1, Chd1l, Pts, Kcnt1, Pcmtd2, Mcrip2, Ugdh, Mapt, Hipk2, Tmem50b, Rai14, Cnot8, Son, Plec, Dock8, Snn, Kcna2, Ergic1,
Mgp, Upb1, Kmt2b, Plcg1, Mapk8ip1, Rbbp7, Banf1, RGD1561181, Cyb5a, Eps8, Ldha, Tln1, Myh9, Nedd4, Rufy1, Palm2akap2, Abhd14b, Copz1, Tpcn1

Down-regulated or lower (330):
Tgm2, Flna, Ak4, Smim7, Fxyd2, Acbd3, Cdh1, Slc3a2, Adamts1, Rin2, Atp5f1a, Btg2, Acaa2, Gdi2, Prps1, Grhpr, Dstn, Hspa4, Calml4, Cib1, Sec11a, Polr2g, Ankrd13c, Odc1, Akr1b1,
Dgkg, Hspa8, Ybx3, Ddc, Klc1, Atp6v1a, Snrpb, Fahd2a, Minpp1, Papolb, Rack1, Actr10, Calb1, Rfwd3, Dio1, Snx6, Auh, Ltbp4, Tmem9b, Park7, Atp5po, Cwc27, Stmn1, Fbp1, Skap2,
C10h5orf15, Akr1a1, Cept1, Mrpl28, Cxcl16, Arl2bp, Sec22b, Slc25a4, Acp2, Acsl4, Churc1, Rbm10, Slc25a10, Hspa5, LOC302085, Atp6ap2, Tspan3, Sdcbp, Pdia4, Cycs, Tspan1, Cmc1, Sox18, Tff3, Tmlhe,
Slc25a30, Arl15, Galnt11, Slco1a1, Bltp1, Atp5mc2, Rps19, Tceal9, Grpel1, Serp1, Comt, Adh1c, Spp1, Tmem183a, Bri3, Tnc, Usp3, Fahd1, Camk1, Dus1l, Cstb, Psmb3, Gadd45a, Aadat, Btf3,
Prlr, Atp6v1c1, Pdia3, Plau, Lrpap1, Washc3, Prdx2, Bpnt1, Umod, LOC690109, Ammecr1l, Zdhhc16, Dpp7, Ldhal1, Bpgm, Ndel1, Tyrobp, Zfp354a, Glod5, Psma5, Pcbp1, Ak2, Npm1, Ranbp1, Ucp1,
Pgcka1, Use1, Anpep, Ube2b, Vps25, Arl1, Zfp36l1, Gpx3, Cltrn, Rpl39, Trir, C20h6orf136, Psmd6, Ppp1cc, Dnaja2, Arf4, Hmgn1, Alas2, Snrnp27, Amacr, Lage3, Hoga1, Fbxo9, Atp5pb, Cryz,
Gucy1b2, Slc39a8, Eif2s1, Atp5f1d, Uqcrc2, Mpst, Spp2, Sod1, Purb, Zfp36, Ibsp, Klk1b3, Psma1, Dram2, Bsg, Sub1, Pah, Ethe1, Slc25a3, Tmem222, Depp1, Dusp7, Rbp1, Pkig, Gsta2,
Irak2, Ift38, Ap2m1, Tmem252, Gpm6a, Fmo1, Abhd17c, Dao, Per1, Urod, Echdc2, Tsc22d1, Hnrnpa1, Mrps7, Cdc42, Ndufb8, Acad8, Rps20, Psma6, Rab11a, Raly, Ackr3, Fos, Tsen34, Armc10,
Eif5, Alad, Sephs2, Faap24, Clns1a, Gatm, Arpin, Mrps33, Dync1li2, Pgk1, Slc7a12, Plpbp, Arl6, Bkgd, Ptprj, Fmo3, Cdkn2c, Ca2, Tpm4, Plrg1, Txnip, Acsm2, Nedd8, Acta2, Plekhb2,
Dnpep, Herpud1, Thada, Selenow, Acsl3, Prc1, Ccn2, Atp5f1c, Fyttd1, Trappc2, Xylb, Edf1, Uso1, Snrpel1, Phb2, Dpp4, Cd63, Pole4, Sae1, Ssr2, Pgp, Pmpca, Pgam1, Hbp1, Bckdhb,
Anxa1, Hsbp1, Ggh, Apcs, Tst, Inmt, Slc3a1, Pttg1ip, Nomo1, Fam120a, Rraga, Hprt1, Nat8f3, Tmem14c, Ctsh, Igfbp5, Pllp, Psat1, Atp2b1, Pitpnb, Sparc, Atp1b3, Bex3, Ezr, Cox5a,
Polr1h, Pacc1, Rnaset2, Uap1l1, Calm2, Naxd, Mrpl42, Ran, Calm3, Dst, Esd, Tnfsf12, Prph, Galnt2, Actl6a, Etf1, S100a16, Acadm, Plac8, Nudt16l1, Manf, Cmbl, Echs1, Hnmt, Ivd,
S100a4, Rpl10, LOC103690178, Psph, Adam10, Swi5, Hao2, Cisd1, Rps6, Pofut2, Nsdhl, Snw1, Sult1c2a, Nrep, Exosc4, Hspe1, H1f0, Suclg1, Tmem150a, Canx, Selenof, Cnn3, Psmc2, Cdc50a, PTHR1,
Nfe2l2, Ncbp1, Hexa, Ctsl, Ces1c

Gene list: Hydroquinone-800 mg/kg in CMC-Rat-Kidney-1d
